# BRD-K56301217_ABT-737_PC3_24_h_3.33_um

Organism: Homo sapiens
Source: Harmonizome dataset LINCS L1000 CMAP Signatures of Differentially Expressed Genes for Small Molecules
Set type: small molecule perturbation
Association: gene-small molecule associations by differential expression of gene following small molecule perturbation
Measurement: gene expression by L1000 assay

Increased expression (39):
- 1060P11.3
- ACKR3 (atypical chemokine receptor 3)
- ADGRG2 (adhesion G protein-coupled receptor G2)
- AQP1 (aquaporin 1 (Colton blood group))
- AQP3 (aquaporin 3 (Gill blood group))
- ASS1 (argininosuccinate synthase 1)
- AZGP1 (alpha-2-glycoprotein 1, zinc-binding)
- BANK1 (B cell scaffold protein with ankyrin repeats 1)
- BPHL (biphenyl hydrolase like)
- CBS (cystathionine beta-synthase)
- CDH1 (cadherin 1)
- CLGN (calmegin)
- CXADR (CXADR cell adhesion molecule)
- CYB5A (cytochrome b5 type A)
- DPEP1 (dipeptidase 1)
- EHF (ETS homologous factor)
- EPHA3 (EPH receptor A3)
- GRN (granulin precursor)
- HLA-DRA (major histocompatibility complex, class II, DR alpha)
- HMGCS1 (3-hydroxy-3-methylglutaryl-CoA synthase 1)
- HOOK2 (hook microtubule tethering protein 2)
- JMJD6 (jumonji domain containing 6, arginine demethylase and lysine hydroxylase)
- LCP1 (lymphocyte cytosolic protein 1)
- MMP12 (matrix metallopeptidase 12)
- MMP3 (matrix metallopeptidase 3)
- PCK1 (phosphoenolpyruvate carboxykinase 1)
- PGGHG (protein-glucosylgalactosylhydroxylysine glucosidase)
- PLA2G2A (phospholipase A2 group IIA)
- PTN (pleiotrophin)
- RUBCNL (rubicon like autophagy enhancer)
- S100A2 (S100 calcium binding protein A2)
- SERPINA1 (serpin family A member 1)
- SERPINB1 (serpin family B member 1)
- SLC5A3 (solute carrier family 5 member 3)
- SPON2 (spondin 2)
- TSPAN8 (tetraspanin 8)
- VDAC1 (voltage dependent anion channel 1)
- XIST (X inactive specific transcript)
- ZNF331 (zinc finger protein 331)

Decreased expression (25):
- RPS4Y1 (ribosomal protein S4 Y-linked 1)
- ISOC1 (isochorismatase domain containing 1)
- SMARCC1 (SWI/SNF related BAF chromatin remodeling complex subunit C1)
- CYP1B1 (cytochrome P450 family 1 subfamily B member 1)
- DAPK1 (death associated protein kinase 1)
- CCND2 (cyclin D2)
- TRIM22 (tripartite motif containing 22)
- HSPA1A (heat shock protein family A (Hsp70) member 1A)
- ATXN1 (ataxin 1)
- AKR1B10 (aldo-keto reductase family 1 member B10)
- LMO4 (LIM domain only 4)
- ASCL1 (achaete-scute family bHLH transcription factor 1)
- RAD23B (RAD23 nucleotide excision repair protein B)
- DDX3Y (DEAD-box helicase 3 Y-linked)
- CCL20 (C-C motif chemokine ligand 20)
- CAB39 (calcium binding protein 39)
- NQO1 (NAD(P)H quinone dehydrogenase 1)
- SRSF6 (serine and arginine rich splicing factor 6)
- COL4A6 (collagen type IV alpha 6 chain)
- RAD51C (RAD51 paralog C)
- COPS7A (COP9 signalosome subunit 7A)
- MEIS2 (Meis homeobox 2)
- PRG2 (proteoglycan 2, pro eosinophil major basic protein)
- PDGFC (platelet derived growth factor C)
- LPL (lipoprotein lipase)
